LJP005 A375 24H-PHA-665752-3.33
Homo sapiens, Enrichr library LINCS L1000 Chem Pert

Set type: genes differentially expressed after treatment with a drug or compound
Resource: https://clue.io/

Up-regulated or higher (79):
ACAT2 ACP5 ALDOC AMPD3 AREG ASS1 AVPI1 C2CD2 CADM1 CCN3 CD52 CDKN1A CEMIP CHI3L1 CRABP2 CSTB CTSB CYP51A1 DHCR24 DHCR7 EBP EGR2 ENO2 ERG28 FADS1
FCMR FDFT1 FDPS FTH1 GDF15 GLS GPER1 GPNMB GPR137B GREM1 HMGA2 HMGCR HMGCS1 HMOX1 IDH1 IDI1 INSIG1 ITPR3 LDLR LEF1 LPIN1 LSS MAF MME MMP12
MMP3 MOXD1 MSMO1 NR4A3 NRN1 ORAI3 PGK1 PHLDA2 PLIN2 PRUNE2 RGCC RHOV RNF128 SCARB1 SCD SERINC5 SLC2A1 SLC2A6 SLC30A1 SLC67A1 SLC7A11 SPP1 SQLE SQSTM1 SREBF2
TFRC TRIB2 VAT1 VEGFA

Down-regulated or lower (27):
- CNN1 (calponin 1)
- LIMS1 (LIM zinc finger domain containing 1)
- CILP (cartilage intermediate layer protein)
- CDC42 (cell division cycle 42)
- SET (SET nuclear proto-oncogene)
- KCTD12 (potassium channel tetramerization domain containing 12)
- BEX1 (brain expressed X-linked 1)
- APOD (apolipoprotein D)
- GNLY (granulysin)
- ELANE (elastase, neutrophil expressed)
- PPP3CA (protein phosphatase 3 catalytic subunit alpha)
- FSTL1 (follistatin like 1)
- MS4A6A (membrane spanning 4-domains A6A)
- AKR1C3 (aldo-keto reductase family 1 member C3)
- GOLM1 (golgi membrane protein 1)
- RAMP1 (receptor activity modifying protein 1)
- SFRP1 (secreted frizzled related protein 1)
- ZNF22 (zinc finger protein 22)
- ACTG2 (actin gamma 2, smooth muscle)
- CTSG (cathepsin G)
- RPS5 (ribosomal protein S5)
- SERPINA3 (serpin family A member 3)
- CTBP2 (C-terminal binding protein 2)
- ANXA1 (annexin A1)
- ESR1 (estrogen receptor 1)
- RNASE2 (ribonuclease A family member 2)
- PKP2 (plakophilin 2)
